# CPC008 HEPG2 6H-geldanamycin-10.0

Organism: Homo sapiens
Source: Enrichr library LINCS L1000 Chem Pert
Set type: genes differentially expressed after treatment with a drug or compound
Resource: https://clue.io/

Up-regulated or higher (89):
ABCC2, ANPEP, APEH, ASGR1, ASRGL1, ATP11B, BEX4, BFSP2, BRAP, BSPRY, C5, CCDC30, CCL25, CD81, CDHR1, CENPC, CEP135, CEP57, CHEK1, CLIP1, COQ8A, CRB1, CROCC, CZIB, DDX28,
DICER1, DNAH9, DNAJA2, DVL1, EML3, EPN2, EPOR, ERBIN, ERLIN1, FNBP1, FRS3, G6PC2, HNF4A, HSP90B1, HSPH1, IGHM, JUN, KPNA6, MAIP1, MELK, MOG, NPR1, NQO2, NREP, NUSAP1,
OR10J1, P2RY13, PAGR1, PCLAF, PHGDH, PKP3, PLSCR2, PLSCR4, PLXDC1, PLXNA1, PLXNB1, PODXL, POLG2, POLR3F, POP5, POU5F1P4, PRKAG2, RIMS2, RITA1, RPA2, RPL18, SIKE1, SLC22A1, SLC29A1, SLC30A10,
SLC38A6, SLC38A7, SLC3A2, SMG7-AS1, SNAPC3, SOX11, SPPL2B, SQLE, SRGN, SRPK3, TBC1D1, TFDP2, TRPV6, VWA7

Down-regulated or lower (58):
- ABCA5 (ATP binding cassette subfamily A member 5)
- ABCA6 (ATP binding cassette subfamily A member 6)
- ADAMTS7 (ADAM metallopeptidase with thrombospondin type 1 motif 7)
- ADRA1A (adrenoceptor alpha 1A)
- AHNAK (AHNAK nucleoprotein)
- AKR1C1 (aldo-keto reductase family 1 member C1)
- ALDH4A1 (aldehyde dehydrogenase 4 family member A1)
- ALOX5AP (arachidonate 5-lipoxygenase activating protein)
- AP1S1 (adaptor related protein complex 1 subunit sigma 1)
- ARL6IP4 (ARF like GTPase 6 interacting protein 4)
- ATP2B2 (ATPase plasma membrane Ca2+ transporting 2)
- ATP6V0E1 (ATPase H+ transporting V0 subunit e1)
- B4GALT7 (beta-1,4-galactosyltransferase 7)
- BBS4 (Bardet-Biedl syndrome 4)
- BZW1 (basic leucine zipper and W2 domains 1)
- CARMIL1 (capping protein regulator and myosin 1 linker 1)
- CCL5 (C-C motif chemokine ligand 5)
- CELSR3 (cadherin EGF LAG seven-pass G-type receptor 3)
- COMMD8 (COMM domain containing 8)
- CTTN (cortactin)
- DAG1 (dystroglycan 1)
- DCAF11 (DDB1 and CUL4 associated factor 11)
- DKC1 (dyskerin pseudouridine synthase 1)
- DLEC1 (DLEC1 cilia and flagella associated protein)
- DMPK (DM1 protein kinase)
- DNASE1L1 (deoxyribonuclease 1 like 1)
- DOCK10 (dedicator of cytokinesis 10)
- DOCK9 (dedicator of cytokinesis 9)
- DRD1 (dopamine receptor D1)
- DTX2 (deltex E3 ubiquitin ligase 2)
- DYRK1B (dual specificity tyrosine phosphorylation regulated kinase 1B)
- EFCAB11 (EF-hand calcium binding domain 11)
- EIF1AX (eukaryotic translation initiation factor 1A X-linked)
- EPAS1 (endothelial PAS domain protein 1)
- ERAP1 (endoplasmic reticulum aminopeptidase 1)
- EXOG (exo/endonuclease G)
- FOXM1 (forkhead box M1)
- HLA-DRA (major histocompatibility complex, class II, DR alpha)
- HOXA11 (homeobox A11)
- IGFALS (insulin like growth factor binding protein acid labile subunit)
- IL16 (interleukin 16)
- ILF2 (interleukin enhancer binding factor 2)
- ITCH (itchy E3 ubiquitin protein ligase)
- ITGB4 (integrin subunit beta 4)
- KCNMA1 (potassium calcium-activated channel subfamily M alpha 1)
- KIAA0319L (KIAA0319 like)
- LDAH (lipid droplet associated hydrolase)
- LRP3 (LDL receptor related protein 3)
- MPZL1 (myelin protein zero like 1)
- NALF2 (NALCN channel auxiliary factor 2)
- NRF1 (nuclear respiratory factor 1)
- NSUN6 (NOP2/Sun RNA methyltransferase 6)
- OGT (O-linked N-acetylglucosamine (GlcNAc) transferase)
- PFKL (phosphofructokinase, liver type)
- PIK3C2B (phosphatidylinositol-4-phosphate 3-kinase catalytic subunit type 2 beta)
- PRPF18 (pre-mRNA processing factor 18)
- WASHC4 (WASH complex subunit 4)
- ZNF148 (zinc finger protein 148)
